# 14d PEN

Organism: Rattus norvegicus
Source: Enrichr library TG GATES 2020
Set type: genes differentially expressed in rat or human cells and tissues after a compound
Resource: https://toxico.nibiohn.go.jp/english/

Genes (196):
Abcc8, Abcd3, Acly, Acsm3, Adh1c, Agxt2, Ahctf1, Aldh1b1, Apoa4, Arl6, Asap2, Asns, Atp5if1, Atxn1l, Aurkb, Bcl3, C1qtnf1, C5h1orf50, Ca3, Cav2, Ccnb1, Ccnb2, Cdca3, Cebpd, Cebpz,
Cenpk, Cimap1b, Clec4m, Cobl, Col1a1, Col4a5, Comtd1, Crem, Crot, Crym, Cxcl1, Cxcl13, Cxcl9, Cyp1a2, Cyp26a1, Cyp2t1, Cyp4a3, Cyp4a8, Cyp51, Ddc, Dennd2a, Dipk2a, Dusp1, Ech1, Echdc1,
Lbp, Eif3a, Eif5b, Elapor1, Elovl6, Emp1, Ephb6, Eri2, Esm1, Eva1a, Extl1, Fabp5, Fam89a, Fasn, Fdft1, Fgl1, Fmo1, Gas6, Gimap4, Gpnmb, Hamp, Hbs1l, Herc1, Hmox1, Hsdl2,
Igfbp1, Igg-2a, Il1r1, Il1rap, Il1rn, Il7, Irak3, Iyd, Jak3, Kcnj15, Kif20a, Klhl25, Ldaf1, Lin7a, LOC100911506, LOC100912602, LOC102546432, LOC102549203, LOC102550246, LOC102550606, Lox, Lss, Map4k4, Map7d1, Mboat1,
Mdp1, Mga, Mki67, Mst1, Mturn, NAIP3, Nap1l3, Naprt, Ncoa5, Nfkbiz, Nqo1, Nrbp2, Nrep, Nusap1, Orm1, Osbpl3, Panx1, Pclaf, Pcolce, Per2, Pik3c2g, Pklr, Pla2g12a, Plcxd2, Plekhb1,
Pnpla3, Ppcs, Ppp2r3a, Prc1, Prkab1, Prr5, Prxl2b, Psph, Ptgr1, Ptpn4, Ptprd, Ptprf, Racgap1, Rbp7, Rcan1, Retreg1, Rev3l, Rhof, Rnd2, Rnpepl1, Rpp38, Scd, Selenow, Sema3c, Setd5,
Shcbp1, Sirpa, Sirt3, Slc13a3, Slc13a4, Slc17a1, Slc22a8, Slc25a10, Slc34a2, Slc39a10, Slc39a4, Slc7a7, Slco1a6, Slco1b2, Smim22, Spc24, Spc25, Spin2b, Spink1, Sqle, Srek1, Sri, Stac3, Stat3, Tbl1x,
Tgm1, Tiparp, Tkfc, Tm7sf2, Tmem176b, Tmem97, Tspyl4, Ttbk2, Tusc3, Ube2c, Ugt2b, Ugt2b1, Ugt2b34l1, Unc5cl, Veph1, Vnn1, Wfdc21, Zbtb34, Zdhhc2, Zfp770, Zmym4
